# Genes Down-Regulated In Human HD Neurons Vs Control Neurons PMID32070434

Organism: Homo sapiens
Source: Enrichr library HDSigDB Human 2021
Set type: gene signatures collected for Huntington's disease research
Resource: https://www.hdinhd.org/

Genes (1320):
SORBS2, ACTG1, CDC42, XKR4, LRP1B, SUOX, GUF1, TSLIG3C, TMEM141, TP53I11, CRHBP, MIAT, CCDC136, SRSF5, UBE3C, MTHFD1L, OSBPL10, ACADSB, CCKBR, TRMT11, PABPN1, IDH2, TUBA1B, HAX1, AP2M1,
DCX, ANKRD44, SF1, RALB, TMEM14EP, COL9A2, LYRM9, WASH6P, MDM4, BBS1, FAM110B, THAP7, SOX11, ME3, DNPH1, VWC2, MXRA7, U2AF1L4, SCLY, UBAC2, CRY2, ABHD11, BABAM2, SLC30A7, STX16,
GTF2H2C, GADD45A, NOP53, CCDC50, PCSK7, ENSA, FJX1, TRPT1, MAS1, PSMB6, NMRK1, RNASEH1, GTF2H3, NPY, SEMA4C, NAT9, SNRNP40, CLK4, DLX6, NDUFA5, GPI, CCNL2, RPL32, CAPN1, SLC35B1,
RPL7, RABEPK, CC2D1A, TAOK3, CES4A, MSI1, POLE2, EMG1, NUP214, KATNB1, PDE6B, ZNF266, OSGEP, CCNC, ICA1L, SLC25A13, RHPN1, MTERF4, SEC61A2, PCP4L1, IFT54, NDUFB7, DHRS7B, NASP, DDT,
DPM2, KRT17, COA4, PDAP1, FBXO36, P4HTM, ATAD3C, FGF22, CHST12, ZNF18, RYR3, AASS, CCDC91, ARPP19, TMUB2, CADM4, RPL37AP8, CFAP97, ZNF277, WASH3P, STMN3, ASCC2, ATP6V1E1, CRABP1, CUTALP,
CTH, CCNH, VSTM2L, RBM4, KAZN, TBCB, FAU, PPIE, SNX14, DYNC2LI1, MICAL3, SLX1B, PLGRKT, POLM, POLR2J2, BEX1, SLC48A1, SYF2, DDA1, PSMB2, PMM1, GTF2H2, NFATC2IP, LSM4, PCBD2,
QPRT, RGS11, JUNB, CYP4X1, POLR2D, HLA-DRB1, CORO1A, CCDC106, RPL35A, CHFR, LINS1, MAP3K20, NEK10, RBFOX2, PKIB, FSTL3, TCTA, TRB, CYB561D2, TMEM129, PAQR7, RPL31, TRMU, VMA22, IGF1,
KLHDC4, SPHKAP, RASAL2, ATP6V0A2, PTP4A3, FAM3C, RPS8, MRPS25, PAK1IP1, CYB561A3, SPRING1, MPI, UBXN8, PGBD2, IQSEC3, TAF10, ANXA7, ALG5, CHCHD7, DPH6, CPM, SYP, GPATCH2L, EIF2A, TVP23A,
SLX1A, FGGY, IRF1, TMEM160, HLA-DRB5, NAV2, NDUFV1, POU5F2, THOC7, NOL10, DGCR6L, SAMD10, MZT2A, WDR37, PRB1, PPP1R9A, FN3K, GAS5, LCMT1, NME5, RNF168, KYAT3, VDAC2, AKR1C3, TFPT,
WDR46, PSMB4, HTR2C, DGKH, COLGALT2, SUSD4, VEGFB, FARSB, ZNF462, LNP1, SPATA2L, ATAD3A, PIGL, PPIP5K2, LAMP5, RPL37A, GSTM3, TMEM120B, TMEM208, UROS, AGBL4, GRIK2, R3HDM2, MEIS3P1, FAM177A1,
NPAS1, PTN, ASPSCR1, ARHGDIG, APBB3, MANSC1, ARSA, SAMM50, ACADS, RPS25, FAM162A, PTPRZ1, RBM28, INAFM1, SRSF6, TUBGCP2, PSMA5, PGBD1, SLITRK2, CATSPER2, RPL15, NDUFS6, TTC8, PPME1, PATJ,
EIF2B3, NIPSNAP3A, MAGED1, LGI2, ADGRV1, MTPAP, NCAM2, MGMT, KCNF1, CNTNAP4, RPS24, EFHD2, TMEM18, ZNF711, PCNX4, ZNF235, PTHLH, CIC, RPL13A, ITGA1, PDZD8, AP2A1, TUBGCP5, SARAF, UQCRB,
TMEM80, MAPKAPK5, ARMCX3, UCHL3, ATP6V0D1, RPL23, COG1, TTC7B, PMVK, OXCT1, SYT5, PRKD3, MRPL21, ZNF449, PABIR2, PARL, B3GNT5, KIAA1217, TKFC, MED29, RNF215, UQCRC2, GPC1, SCG2, ALDH7A1,
AIG1, FRS3, MANBAL, FBLN7, VPS33B, NRBP2, RPL9, ARPC1A, LRRC73, TSHZ2, RPL7A, METRN, GFM1, RAB26, SNX24, LRSAM1, MCUR1, PIGG, TCIM, PDZD11, ZDHHC4, FAM204A, SMYD2, ENDOV, NPTX2,
IFT52, TPCN2, RPL27, CFAP221, URM1, COPS7A, SDHC, AFAP1, MEGF11, TUBG2, NEUROD6, PPP1CB, IFIT3, FGFR3, NFU1, SDC3, TMEM222, DLX6-AS1, SLN, TMEM9B, SENP5, SPATA7, EGR1, RPS18, GPX4,
POLR2J3, TMEM14B, GSTO1, RAB3B, EIF4A1, ZNF286B, CCDC167, RPL4, TM7SF2, ETV5, SPRED3, GART, DNAJC7, NPTXR, SLC7A8, ETFDH, ZKSCAN1, MZT2B, PRKAG2, TTC19, PTGDS, SMU1, ASL, RMND5B, SLX4IP,
CTXN1, ZCCHC18, FPGS, FOS, CPNE6, PSME4, ARL16, GLT1D1, RPLP0, GNPTAB, NUDT14, ROBO2, DNAL4, HMGN2, LRRC28, MAP1B, MLH1, FAM149A, WIF1, PRB2, SEMA3E, CARD19, ATP9B, NF1, FUNDC1,
TPM4, RNF212, DCAF8, SUMF2, NENF, RNF181, SLC29A4, YIPF4, SLC33A2, COL9A1, RPL28, HDDC2, WASH4P, DDX52, MEIS3P2, FIS1, MRPS23, PPP1R2, CEP68, COBLL1, PNMA8C, ATXN10, ULK3, SETD6, ZP3,
GCDH, ZCCHC12, BEX3, ERGIC3, CREB5, HENMT1, RELN, VMP1, WASH2P, APRT, GFUS, FBXO4, NANS, CDH13, EML2, TANGO6, RPS27A, TMEM223, NUDT2, LCLAT1, LTBP4, TMEM175, LBH, CDADC1, PDCD2,
TSNAX, CHCHD6, IRGQ, NEK9, SVOP, GPC6, CALR, B2M, DNAJC30, UQCRC1, EEF1A1, FADS3, GJD2, RNPS1, CXCL14, PRKAA1, ARL1, KHDRBS1, SSBP4, ETS1, RBFA, SDCCAG8, CPNE2, ORMDL1, MAN1B1,
CKMT1B, ANP32E, EML4, SOCS2, XTBD1, PRMT1, BEX4, PSPC1, COL16A1, UGP2, SEMA5A, OLA1, MIR100HG, VWA5B2, SUCLA2, ARV1, HABP4, FBXO9, DNAJC13, GABARAPL3, FSIP1, TIMM13, BRAF, CERCAM, DSTN,
MRPL2, HSD17B14, NEIL2, WSB1, EPM2A, PRMT6, GPLD1, TIMM8B, TMEM59L, PIAS2, RHOT2, PRR13, GPR3, SLC32A1, GAD1, KLF8, AP5S1, TIMM17A, EIF1AX, LETMD1, GPX3, RPS12, ARRDC1, FXYD6P3, PFDN5,
ATF6B, MYADM, GSAP, SLC68A1, NUP210, CSF1R, DCAKD, DDX17, CACNG8, SPRYD7, SNHG6, FXYD6, GUK1, RBM3, FAM131A, EIF3K, GABARAPL1, DLG5, RPS6KL1, MRGBP, DGCR6, FIBP, CDC26, MDH1, COQ10A,
TTLL3, MAP3K13, ISG20L2, CHURC1, DGCR8, NECTIN2, MFN1, RAC3, GALNT11, LMBRD1, AKR1C2, NIT1, SYCE1L, DLD, TOMM7, GOT1, RPL12, LAMB1, POLDIP2, RPS3A, RPL11, SLC25A3, LRRTM1, NPEPL1, NOXA1,
RHNO1, GK5, NDUFB5, AKR1C4, FKBP11, UBXN11, ZYX, UNC45A, PIGC, CGREF1, NHLRC3, STAG3, PARVB, EYA3, TSC1, CDH12, KCNIP1, ZDHHC11, NRSN2, NAA15, PSENEN, PYCR2, YIF1A, PTGES3L, PLEKHH3,
MYL6B, ST6GAL1, TXNL4A, TMEM91, ATAD3B, SOX2-OT, RND3, COL18A1, PLEKHJ1, RPL27A, IDNK, ECE2, HDAC6, TTC21A, CALM3, AKR7A2, SLC25A36, MRPL24, CCS, NT5C, ANKRD13D, ASPH, KCTD10, ELOVL6, ANKRD9,
LRPPRC, EIF3CL, GALT, DIABLO, RPL38, SMIM7, SCRN2, AKR7L, NAXE, DYNLT5, CHID1, GPCPD1, RPS21, RANBP17, LUC7L2, GABPB1, FKBP9, COPE, NOL6, PRMT8, SDHAF4, LDHB, PRH2, COL5A3, RER1,
SLC75A1, ANKRD10, PPP1R3E, BRD3OS, PNN, NRN1, HPRT1, NAA10, ZFAND2B, STX3, FAM174B, CXADR, PSMC5, CDC42SE2, TP53BP1, TTYH1, PRKD1, B3GNT7, CCND2, RPS15A, PPP2R2B, EPCAM, ZNF562, TMED4, CTNNA2,
CMSS1, SMIM12, NIPSNAP3B, GSTT2B, TNIK, NOC2L, CRIM1, ARHGAP24, SLC39A10, SERHL2, MEST, GRIK1, GLOD4, RAB33B, ADD2, IFI27L1, PDZD7, DCTN6, APOO, MTR, SEC24C, PTPRG, BLVRA, BPHL, RAPGEF6,
SYT12, TAC3, PRMT2, RAMP2, STXBP3, RPLP0P6, TUSC2, RSPH1, NKAIN2, MEIS3, EXTL1, SLC35A3, CAPZB, ST3GAL5, CYB5R1, RABGGTB, ELMOD3, ADHFE1, PFDN4, ITM2C, D2HGDH, VPS25, RPS29, TASP1, ZDHHC6,
SRSF3, ZDHHC11B, CARNS1, C3, NAP1L5, ETFRF1, MICALL2, ESRRG, ARHGAP4, MTMR1, RPL3, STRADA, GAD2, PTPRS, NME1, SNHG8, PAN3, NEK5, DNAJC5G, PRB4, GSS, INPP5B, TMEM128, CRH, TRIB2,
FBXL18, ACOT2, TAC1, SULF2, ERI2, ASIC4, PPP2R5C, BLOC1S2, DENND6B, ACOX3, SFXN5, EEF1B2, MYO16, MDH1B, HNRNPA1L2, POLR3GL, POMGNT1, FGF12, PNCK, LHX6, KRR1, MPV17L, EIF3D, MTFMT, ITPA,
PPP1R2B, IMMT, PHYKPL, CMAS, ELP6, PACRG, AKIP1, CHCHD5, ARF5, SYNPR, VDAC1, SELENOH, MOAP1, PSMB5, PGGT1B, AZI2, CACNB4, ZCCHC17, CDK9, PACS2, TOR1AIP2, NAA40, KLHL35, SEMA5B, FAHD2A,
ACP2, NMRAL1, ASAH1, NDUFS4, ANKRD54, SNCG, CLEC11A, GMPR2, HNRNPA1, ADAMTS6, PTK2, REX1BD, CHP1, HES1, ASPHD1, PPM1F, SERINC5, ZBTB25, RSRP1, TMEM41B, PGK1, MYO5C, ACOT1, NEGR1, IQCK,
BDH1, RASA4, SDK2, PEX16, CTSZ, FABP6, SPCS1, RCN2, NPM1, DOCK6, VEZT, RAB6C, ZNF532, RDH13, COPS4, SPOCK3, MTG2, PLEKHH2, XRRA1, HAGHL, SPPL2B, RNF207, GRIPAP1, RAB3A, RASL10A,
EIPR1, RAP1GAP, PGRMC1, SMIM19, PPP1R1A, BAG1, PDE3B, SCYL3, DDX42, MECR, TBC1D24, ATP6V0E2, PCP4, ARL4D, TRIM45, DNMT3A, HRAS, OCLN, CKMT1A, CCZ1B, ATP13A2, CDAN1, PIGX, CHPF, UBXN6,
SCPEP1, SLC25A5, TBP, TCEAL8, PNMA3, COMMD7, RPL22, PARN, SCG5, ARK2C, PGAM4, PHC3, SLC45A1, RGS5, WASHC1, PHACTR4, SSR3, SLC30A9, DNAJC10, CFAP36, SLC25A26, RPS14, RPS23, FMNL2, VRK3,
ZNF558, ARL4C, PPCS, SLC6A1, NDUFS7, GGT7, FBLIM1, LAMTOR2, TUSC3, NPM2, FN1, BCKDK, CORO6, NXPH1, RPL21, PTS, TMEM134, BBS4, DSEL, PSMG3, FNDC4, EXOC7, PRDM1, GSTT2, ARPC2,
CFAP46, TUBB2A, TRBC2, TMEM191C, RASA4B, GLMN, ORC6, RPL24, PGAM1, MRS2, FAHD2B, CAPN2, ITFG1, PSME2, CLEC2L, GPATCH8, ANKRD28, UPF3B, NFX1, DAAM1, DLX1, IMPDH2, DMAC1, KHDC4, RPL36A,
TRAPPC2L, OARD1, SSR1, CIRBP, CPLX1, CBR4, PSMG1, STEAP4, NIPSNAP1, TMEM52B, SPG7, EFR3B, RNF141, NOS1, EPHX2, HSD17B12, SSBP2, ACSL6, CRYM, ELK4, RAB3IP, TMX2, SCIMP, SCOC, ITGAX,
DALRD3, PIGQ, GPRASP1, SEC11C, ACTR1B, KRAS, NCALD, THNSL2, FAM3A, RPS4X, RPL37, HINT2, CEP89, CFAP263, ERBB4, MLX, MIR219A2, NECAB2, USE1, TXN, JAKMIP1, MAP1LC3B, CCZ1, TATDN3, FAM174A,
SEM1, DTD1, CCDC57, FBXO44, MIPEP, APBB2, NDUFS3, IFI27L2, MUS81, TTC39C, ARFGAP2, LAPTM4B, MRPL55, MAGED2, MRPS11, LYPLAL1, HIGD1A, CBARP, SLC35F6, CSPG5, TMX4, PSMA4, SCFD1, FAM76A, COQ3,
KCNIP3, DNAJC19, ZNF583, NPW, VIP, PNOC, SETBP1, GCSH, LIAS, AGBL3, ATR, MYDGF, ADAM15, OCIAD1, GPATCH4, DHDDS, CCNQ, CARF, CSAD, INTU, SLC24A2, AP1S2, CD276, B9D1, WASHC5,
TRBC1, HMGN1, ACVR2A, HLA-DRB4, GABBR1, MAP1LC3B2, NECAB3, JAK3, TDRD3, ERLEC1, SLC7A6, TUBB2B, EMC4, EEF1A1P5, AKR7A3, RPS7, CRYBB2, ZNF410, PCDHGB6, PRKRIP1, PLA2G4C, OLIG1, AKR1C1, MIDN, FLNA,
RNF126, PRKAG1, ST6GAL2, POLR2J, SNRPE, RANBP1, SCLT1, ARX, VASH1, NSUN2, RUBCN, CD47, LENG8, CAPZA1, MAST3, ATP7B, WDR11, RPS6KB2, MTF2, RPL34, BPGM, GNG4, NAE1, PAQR6, HAPLN1,
PLPBP, PRB3, HLA-DRB3, ZNF536, LDHA, EIF1AY, PSMD13, RUFY2, TRPV1, ZNF561, PER2, RPAIN, SOX2, RPS6, TARBP1, ZNF286A, TTR, CYGB, APEX1, ATP1A3, ARC, MRNIP, CNKSR3, B3GALT1, PSMA1,
NADK2, SPATA20, GSTK1, TM2D1, TIMM50, SMIM14, RNASEH2B, DPF3, PSMD4, FDPS, SGPL1, STEEP1, ICA1, CORT, PPP1R14A, NUCKS1, NME4, RPS9, TMEM14DP, ZSWIM7, HAGH, RECK, MEPE, TUBA1A, SPDYE4,
DHRS11, TALDO1, IFI27, SRGAP2, EDEM1, NRIP3, RPL26L1, PSMF1, TUBB, GTF2H2C_2, SCO1, RPL30, NMU, NDN, NIPSNAP2, CNR1, MICAL2, DDTL, VBP1, PTGES2, MPPED2, LYRM1, KLK7, MAP1LC3A, TMEM14C,
SMG1, SLCO2B1, SLC25A45, KCNQ1OT1, SLC27A4, ANKS3, ALDOA, TFRC, HNRNPA1L3, ARHGEF26, JKAMP, SERHL, NR2C1, CUL3, PRH1, SFMBT2, GPR171, CABCOCO1, ADGRG1, CRB1, SPRTN, LSP1, GABRG3, NAA11, HGSNAT,
RPL14, COX18, RAB6D, RBMX, DYNC1I1, BOLA3, KIF5A, TRAPPC4, POLR2C, TAF9B, ZNF707, ATG14, PSMB7, EXOG, SST, GPR82, SRSF2, PIGS, COX4I1, SNRPA1, PSMC3, LUZP2, VPS53, DDX25, ADAT2,
IDH3G, RTF1, PLK3, PPP1R2P1, UBE3A, PRDX2, BEX2, ANAPC13, DCTN2, ACTR10, ETFB, COX20, PFN2, MTX2, MRPL3, RNF170, GPAA1, TRAPPC6A, TPH1, AKR1A1, POLR3A, SLC35A1, QTRT1, RPL6, CCT4,
MGAT4C, TRPM4, MEG3, DYNC1LI2, DUSP4, EIF3C, LRP8, PID1, SLC35F1, LNPK, YEATS4, TCEAL7, SLIT2, KIZ, NUDT18, CREG1, RPL26, LRP6, ITGAE, MKKS, RPL10A, TMEM191B, TMEM151A, ACBD4, CALY,
GNPTG, TSR2, SLC41A2, MRTO4, NIT2, RPL7L1, CYC1, PDHB, COL23A1, RAB6A, AP4B1, ALDOC, ZNF557, CCNI, FAM228B, MAMSTR, LRTM1, WDR13, GOLIM4, COQ6

Study: PMID:32070434
